Exogenous Pyruvate Nampt-Nad Sirt1 GSE135831 1
Homo sapiens, Enrichr library RNAseq Automatic GEO Signatures Human

Study: GSE135831
Set type: genes differentially expressed between conditions of a GEO RNA-seq study

Up-regulated or higher (250):
ABCC2 ABCG1 ABHD12B ABHD17C ACSL5 ADORA2A AKAP12 AKR1B1 AKR1C1 AKR1C2 AKR1C3 AMIGO2 ANXA1 AQP3 AREG ARG2 ARHGEF18 ARL4A ARL4D ARNT2 ARRB1 ASPH ATP1A1 ATP1B1 BCAR3
BCL6 BHLHE40 BICDL1 BMERB1 BMP6 BZW1 C11orf86 C1orf226 CARD6 CASP4 CCDC71L CCNA1 CD55 CD58 CD9 CDCP1 CDK11A CDKN1C CEACAM1 CEBPD CEMIP CHST11 CHST2 CLIP2 COL3A1
CSF1 CSRNP1 CTH CXCR4 CYTH1 DAPK1 DAPK2 DGCR5 DGKD DRAM1 DUSP1 DUSP4 DUSP5 DUSP6 EGLN3 EPAS1 EPGN EPHA2 EREG ERRFI1 ETV4 ETV5 EVA1C F3 FABP3
FAM89A FBLIM1 FGFBP1 FHL2 FLNB FOSL1 FST FZD7 GADD45A GALNT9 GAREM1 GBP2 GDE1 GDF15 GFPT2 GJB3 GLIPR1 GLP2R GLS GNE GPAT3 GPR161 GPRC5A GRAMD1B HAS2
HAS3 HBEGF HHLA1 HID1 HIF1A HK1 HK2 HRH1 HS3ST3B1 ICAM1 IER3 IER5 IFFO2 IFNWP19 IGFBP4 IL27RA IL2RG IL4R INPP1 ITGA2 ITGA5 ITPRIP JUN KCNC4 KCNK1
KCNK3 KCNK5 KDM6B KLF6 KLF7 LAMB3 LDLR LIF LINGO2 LIPH LRP8 LRRC61 LURAP1L LYPD3 MAFB MAFF MAFG MAFK MBP MCL1 MFHAS1 MFSD2A MGLL MRPS6 MSANTD3
MSMO1 MT2A MUC13 MYC MYH15 MYZAP NFKBIA NGFR NKD2 NKX1-2 NR1D1 NRP2 NTN4 NUMBL OAS1 OAS3 OPTN OSMR OTUD1 PAQR5 PCDH1 PEA15 PFKFB3 PHF21B PHLDA1
PLAUR PLIN2 PLPP1 PLPP3 POLG PRSS35 PSD4 PTGS1 PTGS2 PVR RAB43 RASSF5 RCAN1 RERG RNF19B RNF24 RP11-443P15.2 RREB1 RUNX1 S1PR1 SACK1A SAT1 SDCBP SEMA4B SERPINE2
SETD1A SH2B3 SH3RF3 SHB SIPA1L2 SLC20A1 SLC2A3 SLC35F3 SLC44A3-AS1 SLC5A3 SLC6A12 SLC7A8 SLC9B2 SLCO4A1 SMG5 SPRED2 SPRY4 ST3GAL1 ST3GAL6 ST6GALNAC6 STC1 STC2 STN1 SVIL TFPI
TGIF1 TIMP3 TMBIM1 TMEM158 TNFRSF1A TNFRSF21 TNS4 TNXB TOR1B TPBG TRIB3 TRIM16L TRIM31 TSC22D3 TUBB2A TWIST2 UGDH VEGFA VEGFC VMP1 WARS1 XBP1 ZBED10P ZNF114 ZNF496

Down-regulated or lower (250):
AC004381.6 AC097374.2 ACACB ACADM ALDH1A3 ALDH3B1 ALDH5A1 ALDH6A1 ALG6 AMACR AMZ2 ANKRD26 ANP32E ANXA8 ANXA8L1 ARHGEF38 ARHGEF9 ARPIN ASB9 ATOH8 ATPSCKMT ATXN10 AURKA BBS7 BCKDHB
BCOR BMP4 BOLA3 BTG2 BZW2 C4orf33 CACNB2 CBR4 CCDC34 CCNA2 CCNB1 CCNB2 CD24 CDKN3 CENPE CEP78 CFAP263 CFL2 CGN CHDH CHMP3 CIRBP CIT CLTCL1 CPA4
CPS1 CPT2 CREB3L4 CRISPLD1 CSTF3 CTNND1 CTPS2 CUL3 CYFIP2 DARS2 DEPDC1B DHFR DHRS2 DHRS4 DHX9 DIS3L DLC1 DLGAP5 DNMT3B DPH6 DZIP3 E2F2 EFEMP1 EHHADH EIF4EBP2
EPHX2 ERLIN2 ERMARD ESD EXO1 EXOC4 FAM114A2 FAM120B FAM86C2P FBN2 FH FKBP3 FKBP5 FOXN4 FOXRED2 FPGT FSAF1 GABPB2 GDAP1 GK GLB1L GPRASP2 GSDME GSTA4 GSTCD
GTF3A H2AC6 H2AZ2 HGSNAT HIBADH HMGB1 HMGB2 HMGB3 HMGN2 HMGN3 HMMR HNRNPA1P33 HNRNPA3 HNRNPD HNRNPDL HNRNPH2 HSD17B8 IARS2 ID2 ID3 IFT80 IMPACT INTS8 KHDRBS1 KIF11
KIF18A KIF20A KIF23 KIF4A KLHDC7A KLHL13 KLHL27 KPNA2 LACTB2 LMLN LMNB1 LMO4 LNX1 LYRM7 MAP2K6 MCCC2 METAP1D MIPEP MITF MMP24 MSH5-SAPCD1 MT-CO3 MT1E MTCO1P12 MXD3
MYO5C NALCN NAV2 NCAPD2 NCAPG NCBP1 NEDD9 NEK2 NEK9 NFU1 NPNT NPTX1 NRXN3 NT5DC1 NUDT12 NUDT3 ODC1 OMA1 OTULINL PBX1 PDCD4 PHKB PHYH PI4K2B PIGW
PIK3C2B PNPLA4 PNPO POLA1 PPA2 PPP2R1B PPP3CB PRR11 PRSS23 PSIP1 PTMA PZP RBM12 RBM3 RBM43 RCN2 RDH10 RGS3 RHOBTB1 RMDN1 RTL10 SACK1D SAXO6 SCRN3 SEC22C
SFPQ SHCBP1 SKA2 SKP2 SLC37A4 SLF1 SMARCE1 SPA17 SPACA9 SPC25 SRSF2 SRSF6 STMN1 STOX2 SUB1 TAF15 TAF9B TBC1D5 TCEAL9 TENT5B TFAP2A TIGD2 TLN2 TMEM107 TMEM14B
TMEM198B TMEM237 TMEM265 TNS3 TOP2A TP53BP1 TPX2 TRIM66 TRMT1L TTC12 TUBGCP5 TXNRD3 UBAP2L UBE3B UFL1 UROS USP13 VEPH1 WASHC5 WDR31 XTBD1 XX-CR54.1 ZNF44 ZNF76 ZNF831
